Gene list: Fluoxetine-52 mg/kg in CMC-Rat-Liver-5d
Species: Rattus norvegicus
Database: Enrichr library DrugMatrix
Set type: genes differentially expressed in rat or human cells and tissues after a compound
Resource: https://ntp.niehs.nih.gov/drugmatrix/

Up-regulated or higher (304):
Abat, Abca8a, Abcb11, Abhd14b, Abtb1, Ace, Acox2, Acp2, Adtrp, Ahcy, Ak3, Akr1c14, Akr1d1, Alcam, Aldh6a1, Amacr, Amfr, Anapc11, Ang, Anp32a, Anpep, Apcs, Apoa5, Apoe, Arl2bp,
As3mt, Asgr1, Asgr2, Atp5mc2, Atp5mf, Atp6v0b, Azgp1, Bckdhb, Bola1, Bri3, C1qa, C4bpa, C5h1orf210, C5h1orf50, C9, Ca5a, Ccs, Cd302, Cdipt, Cdo1, Cenpi, Cfi, Chchd3, Chst10, Churc1,
Cisd1, Clcc1, Cldn3, Clic2, Clu, Cmbl, Cnppd1, Commd5, Cope, Cops4, Copz1, Cox5a, Cox7b, Cp, Cpped1, Cpq, Creg1, Ctsf, Cyb5a, Cyp1a2, Cyp2a2, Cyp2c6, Cyp2e1, Cyp2f4, Cyp3a18,
Cyp3a23-3a1, Cyp51, Cyp7a1, Dcxr, Ddc, Derl1, Dgat2, Dhrs3, Dpp4, Dus1l, Echs1, Eef2, Ei24, Emc10, Emc3, Enpp2, Ephx1, Erlin1, Etfb, Ethe1, Exosc5, F10, Fabp1, Fads1, Fahd2a,
Fbxo9, Fbxw5, Fcgrt, Fgb, Fmc1, Fmo1, Fmo5, Fndc3a, Foxa2, Ftcd, Furin, Gabarap, Gamt, Gc, Gjb1, Glul, Glyatl2, Gmppa, Gpat4, Grhpr, Gsta2, Gstt3, Gucy1b2, Guk1, Hadh,
Hexa, Hhex, Hibadh, Hp, Hpn, Hrg, Hsd17b10, Hsd17b2, Hsd3b7, Htra1, Inmt, Irak1, Itih3, Itih4, Ivd, Jade1, Kat2b, Kdelr1, Klf15, Lamp1, Lamtor2, LOC120101643, LOC286991, LOC679725, Lrp1,
Ltap1, Macrod1, Maob, Masp2, Mat1a, Mgat4b, Mgst1, Mocs1, Mpc1, Mpp1, Mrpl14, Mrpl43, Mrpl9, Mrps7, Mst1, Mtarc2, Ndufa3, Ndufb10, Ndufb11, Ndufb8, Ndufv2, Nipsnap3a, Nit2, Nme2, Nop10,
Nop53, Nr0b2, Nrbp2, Nudt16, Nudt16l1, Nupr1, Oaf, Oas1k, Olig1, Oprm1, Os9, Osgin1, Pacc1, Park7, Pbld1, Pccb, Pdia3, Pigr, Pkdcc, Plbd2, Plekhb1, Plpbp, Plpp3, Plpp5, Pold4,
Popdc2, Prdx1, Prelid1, Prodh1, Prodh2, Psmb3, Psmb7, Psmc2, Psmc4, Pyroxd2, Qprt, Rab17, Rab29, Rab5if, Rack1, Rbbp7, Rcl1, Retsat, RGD1309362, RGD1561181, RGD1564906, Rida, Rnase4, Rnd2, Rnf130,
Rnls, Rpl10, Rpl12, Rpl29, Rps10, Rps15, Rps17, Rps3a, Rps8, Rpsa, Sat2, Sdc2, Sdhb, Sds, Selenbp1, Selenof, Selenow, Sephs2, Serp1, Serpina10, Serpina11, Serpina3c, Serpina3m, Serping1, Sft2d2,
Slc10a1, Slc22a18, Slc37a4, Slc38a3, Slc66a2, Slco2b1, Snrnp25, Srrm2, Stard10, Stbd1, Stmp1, Sulf2, Sult1a1, Tfam, Tgoln2, Thap3, Thnsl2, Timm13, Tm9sf1, Tmed9, Tmem134, Tmem150a, Tmem176a, Tmem205, Tmem223,
Tmem256, Tmem97, Tmt1a, Tnf, Tpsb2, Tram1, Trappc6a, Trir, Tsen34, Tspan12, Tst, Txndc15, Tyrobp, Ubl3, UGT1A6, Ugt2b15, Upb1, Urod, Use1, Usp18, Usp3, Vdac2, Vtn, Wbp1l, Wdr83os,
Wsb2, Xylb, Ypel3, Zfand6

Down-regulated or lower (296):
Aadac, Abhd2, Abhd8, Abi1, Acaa2, Acadl, Acadm, Acly, Acox1, Acsl1, Acsl4, Acss2, Acta2, Adamts1, Adh1c, Adipor2, Adora3, Adss2, Ak2, Akap4, Akr7a3, Alas2, Alb, Aldh3a2, Apoa1,
Apoa2, Apoc1, Arf4, Arl8b, Asic3, Tat, Atf3, Atp5f1c, Atp5mc3, Atp5pb, Avpr1a, Baat, Babam2, Bach1, Banf1, Bcap31, Bkgd, Btg2, Bzw1, C18h18orf32, C1qb, C1qbp, C4bpb, Ca3, Canx,
Capn15, Cavin3, Ccdc47, Ccdc80, Ccl6, Cdc42, Cdh17, Cdkn1a, CES5, Cfap20, Chka, Chordc1, Cideb, Clpx, Col4a1, Cops9, Cpb2, Cpt1a, Creld2, Crem, Crot, Csad, Csrp1, Cycs, Cyp2c22,
Cyp3a9, Dapk1, Dnajc15, Dpys, Dstn, Dusp2, Eci3, Eef1b2, Egfr, Ehhadh, Eif2s1, Eif5, Enc1, Enpep, Ephx2, Erp29, Faap24, Fabp7, Fads2, Fam162a, Fasn, Fcna, Flna, Fos, Fth1,
G0s2, G6pc1, Gadd45a, Gars1, Gbe1, Gck, Gda, Ghdc, Gk, Glmp, Glod5, Gnb1, Gnmt, Gstm1, Gsta3, Gys2, Hacl1, Hadhb, Havcr1, Herpud1, Hmga2, Hmgb1, Hmgb2, Hmgn1, Hsd17b6, Hspa5,
Hspa8, Hspe1, Ibsp, Icam1, Id2, Ifrd1, Immt, Inhbe, Insig2, Isca2, Jchain, Jtb, Jun, Kcna2, Khk, Klf6, Pnp, Klkb1, Kynu, Lamp2, Ldha, Ldhal1, Lman1, LOC100125365, LOC120102456,
LOC685548, Ltbp4, Map2k5, Mdh2, Med1, Mgat3, Mgmt, Mmp2, Mrfap1, Mrpl15, Mrpl16, Mrpl28, Mrps12, Mrps5, Msmo1, Mvd, Myadm, Ndufa5, Nfe2l2, Nlgn2, Notch2, Npm1, Nptxr, Nr1h3, Nr1h4,
Nrep, Nsdhl, Nudt4, Orm1, Papss2, Parp16, Pck1, Pcolce, Pdk4, Pdlim1, Pecr, Pemt, Perp, Pgap6, Pgk1, Pgrmc2, Phb2, Phlda3, Pklr, Pmvk, Pnrc1, Pc, Pon1, Ppa1, Ppp1r3c,
Proc, Prph, Psma1, Psma4, Psma5, Psma6, Psmb4, Psme1, Psme4, Pts, Pxmp2, Rab38, Raly, Ran, Rarres2, Rbis, Rdh16, RGD1563521, RGD1565157, RGD1565889, Rpl23, Rpl39, Rpl6, Rps11, Rps20,
Rps6, Rraga, RT1-Da, Sar1b, Scn4a, Sdcbp, Sdhd, Secisbp2l, Serbp1, Serpina3n, Serpind1, Serpini2, Sert1, Shmt2, Slc16a1, Slc25a25, Slc27a2, Slc34a2, Slc38a2, Slc39a4, Smad5, Smim7, Smpd1, Snw1, Sod2,
Sorbs2, Sparc, Spp2, Sptbn1, Srd5a1, Srsf5, Stac3, Stmn1, Sub1, SULT1C1, Sult1e1, Sult2a1, Sumo3, Swi5, Tacr1, Tagln2, Tardbp, Tcp1, Tfrc, Thada, Timm8a1, Tln2, Tmbim6, Tmem135, Tpm4,
Tpt1, Trap1, Trappc5, Tsc22d1, Tsku, Tspan31, Ttn, Tubb4b, Txn1, Txnip, Ubqln1, Ugdh, Ugp2, Uqcc2, Uqcrh, Vdac3, Vkorc1, Vps51, Zfp36, Zfp36l1
